# CHIR-99021

Organism: Homo sapiens
Source: Enrichr library LINCS L1000 Chem Pert Consensus Sigs
Set type: genes differentially expressed after treatment with a drug or compound
Resource: https://maayanlab.cloud/sigcom-lincs/#/Download

Up-regulated or higher (244):
PMAIP1, BYSL, PSME3, NUFIP1, LTF, CHD1L, IFRD2, AMD1, LAPTM4B, MXRA5, NOL6, TIMM9, WSB2, DDX18, SF3B4, PA2G4, RRS1, LCP1, COPS2, NAT10, NSMF, EIF3B, CHI3L1, AGT, VDR,
NAA15, LRRC59, DCK, LRRC15, TMX2, ODC1, CD1E, CXCL14, ETF1, CCNB1IP1, POLE3, SERBP1, EIF4G1, ASNSD1, SS18L2, ENPP2, DDX39A, HNRNPAB, ISG20L2, SPTAN1, BOP1, RRP1B, NOP56, TUBB, NOLC1,
MCOLN1, GTPBP4, GRWD1, TMEM158, PPIF, CDC6, TFAM, SLC5A6, FEN1, GNPDA1, UTP14A, RRP15, SAC3D1, PNP, NOC3L, AREG, COASY, DDX21, CCT3, THUMPD2, DNTTIP2, PRKDC, SHQ1, TNIK, MRPL3,
HSPD1, MRPL15, HSPA14, STMN2, NDC1, CXCL8, TIMCC, MYO1B, ADO, SOX9, ARL4C, GNL3, CA2, TFRC, IMP4, MRPS2, TOMM40, URB2, ILF2, HSPA4L, ENO2, NME1, TMEM38B, EIF3J, CTSZ,
ABCF2, TSR1, SLC25A32, NOP2, THBD, SST, BHLHE40, EFNB2, NDUFAF4, CDC25A, CCT2, ZNF593, EIF3M, SLC39A14, CCDC59, DHCR24, PNO1, LSM5, GAL, POP1, MAB21L2, MAK16, MUC16, RNF144A, IPO5,
PAK1IP1, SERPINF1, BTG3, SRPRB, TDO2, SPATS2L, CCN3, SLC1A3, P2RY2, DCTPP1, PRPF19, MIEF1, CXADR, SATB2, ENOPH1, DCBLD2, BHLHE41, RSL1D1, WDR3, AGPAT5, SLC16A1, REG3A, WDR12, SRP72, PAICS,
DYRK3, EREG, FASTKD5, PDCD11, GUCY1A1, GAR1, NPM3, PFDN2, SCG2, CCL2, RANBP1, PPRC1, SNRPA1, FKBP14, GPR183, HSPA9, THAP12, NOP16, GGCT, SLC20A1, IDH3A, TPM4, RRP8, FOSL1, PUS1,
WDR43, RPIA, UBE2G2, TRIAP1, RPL10, LIF, SSRP1, AHNAK2, NIP7, TNFRSF12A, DBF4, RBP1, ADORA2B, SPON1, PDSS1, CCDC86, NUP62, SLC39A8, ERAP2, TIMM17A, DKC1, ABCE1, TIPIN, ATP5F1D, SRM,
NXT1, CCL13, CXCL5, FABP5, UTP3, NCLN, PPP1R14B, MLEC, TIMM13, PUM3, FASTKD3, MRTO4, CHODL, CLPB, ARHGDIA, EIF3I, RCHY1, RAB5C, BRIX1, GPI, PUF60, PER2, YRDC, RRAGD, CDCP1,
CXCL1, PRMT1, POLR1C, TNC, MAPK6, PABPC4, MTPAP, YTHDF1, AHCY, PTRH2, NOL11, RGCC, GUCY1B1, RIOX2, CHERP, MMP12, GRPEL1, CCND1, C1QBP

Down-regulated or lower (246):
PINK1, NCOA2, SLC38A2, HBB, MAOA, RASA1, RPS4Y1, UGP2, SLC1A1, CITED2, EIF5A, LPIN2, PBX1, KLF2, FN1, RGS2, PXDN, SORBS1, RHOB, CFD, HSPA2, ORAI3, TXNIP, ERBB2, DAAM1,
TMEM50A, TRIM22, ABAT, MX2, PLEKHA5, CST3, FGG, ISG15, IGFBP5, MTUS1, TSC22D3, CCDC28A, CDKN1B, CRYBG1, KLHL24, CBLB, FAXDC2, FZD2, BAZ2B, AKAP9, CYFIP2, TNXB, ADCY9, SGK1, WDR45,
OAS1, MYO6, MAP3K7CL, MT2A, WNT5A, MT1G, IFITM1, GRK5, FAM114A1, KLRK1, EAPP, MARF1, POLD4, RALBP1, IFIT1, NBR1, BTG1, SLC24A3, RNF103, LDB2, SLC2A10, TFAP2C, RAB5B, PLAAT3, FOXN3,
NDC80, TCIM, CES1, TPM2, CAVIN2, YPEL5, GLRX, BTG2, ANKRA2, PROM1, ARID5B, OSR2, HDAC5, SYNM, STK38, AMOTL2, CHRDL1, IMPA2, SARAF, MPDZ, VNN1, CD9, BASP1, CREBL2, CRYAB,
DEPP1, CLIC3, AUH, TSPAN13, BNIP3L, TGFBR3, LBH, CCNG2, RIN2, PIK3IP1, COL5A2, EFNA1, NEDD9, FBN2, IRF2, BRD8, ISG20, ADGRG6, PNRC1, ABCA8, IRS2, DUSP1, SMPDL3A, GABARAPL1, HBP1,
FBLN2, FILIP1L, PAPSS2, OXTR, TLE4, MT1X, JCHAIN, MANSC1, NEK7, HERPUD1, FRAT1, SFRP1, SIDT2, CSGALNACT1, APOD, CAV1, PARP12, FXYD3, CCN2, PPP1R12A, MBNL2, UCHL1, RNMT, IRF7, NAV2,
CHIC2, PDCD4, MT1HL1, CBX7, TST, TNNT1, IGF1R, GADD45B, CD55, S100P, NT5E, GNLY, HECA, KAT6B, TNS3, FYN, KDM3A, GCC2, RB1CC1, SCNN1A, SMAD3, PTCH1, TMSB15A, CSRP1, FABP4,
EFEMP1, CEBPD, ZMYND8, ACTG2, ATP9A, MT1E, IFI16, RBPMS, PCMTD2, OPN3, TGIF1, PBXIP1, NDRG1, FSTL1, MGLL, FOXO4, PRKAR2B, JAM3, LDOC1, KLHDC2, AQP3, KRCC1, MT1H, ZBTB16, FBP1,
TMT1A, STX7, MXI1, DNAJB2, SCGB2A2, PLCB1, ABLIM1, PLSCR4, ADD3, TUBA1A, HPGD, SCPEP1, CDKN1C, LMO2, CDK19, RECK, TFPI, DNAJB4, ACTC1, HMGB2, RNF44, EMP2, CBR3, EFHD1, NTS,
ADGRG2, HSPA1A, ABHD4, JADE2, SH3BGRL, C2CD5, PDGFRA, WDTC1, TNFSF10, TCF7L1, TCF4, LMBRD1, AMIGO2, SP110, HOPX, PEG3, AZGP1, IRF9, CALCOCO1, MT1F, IFI6
